Organism: Homo sapiens
Source: Enrichr library LINCS L1000 Chem Pert Consensus Sigs
Set type: genes differentially expressed after treatment with a drug or compound
Resource: https://maayanlab.cloud/sigcom-lincs/#/Download

Up-regulated or higher (241):
A2M, ABCC4, ACKR1, ADAM28, ADH5, ADI1, ALDH18A1, ALDH7A1, ANO1, ANOS1, ANP32A, ANXA5, AP1S2, AP3B1, APLP1, AQP9, ARHGEF12, ARL6IP5, ARPP19, ATP1A1, ATP5F1B, ATP6AP1, ATP6V0B, ATP6V0E2, ATP6V1D,
ATP7A, AUTS2, BCAP31, BCAT1, BCL2A1, BICD1, BIRC7, BSG, BTG3, BUD23, CA12, CAMP, CAP2, CAPRIN1, CD48, CD59, CD74, CD96, CDA, CDC50A, CETN2, CFH, CGA, CHEK1, CHI3L1,
CHIT1, CHPT1, CLU, COCH, COG5, COL4A5, COL9A3, COPS8, COXFA4L2, CPA4, CRABP1, CSRP2, CTSC, CTSV, CTSZ, CXADR, CXCL14, CXCL5, CXCL8, CYCS, DDR2, DHCR24, DHRS3, DHRS7, DKC1,
DMXL2, DNAJC10, DNASE2, DUSP2, EMP1, EMP3, ENC1, ENOSF1, ENPP2, EOGT, EREG, ETF1, FAM149A, FAM171A1, FKBP14, FOLR1, FSD1, GABRE, GAL, GALNT14, GDE1, GPNMB, GPR183, GPX3, GRB14,
GTPBP8, GUF1, HEXA, HIP1, HMGA2, HOXB2, HOXB5, HOXB6, HOXB7, HOXC6, HPRT1, HSPA4L, IARS2, ID3, IER3, IFRD2, IFT57, IGF2BP3, IGSF3, IKBKE, IL1R2, IL27RA, IL7R, ISOC1, ITFG1,
ITGB7, ITM2A, KRT17, L1CAM, LAMP5, LIPA, LRPAP1, LTF, MAGEA1, MAGEA10, MAGEA12, MAGEA3, MAGEA4, MAGEA6, MAOB, MEIS2, MFSD1, MLF1, MLLT11, MMP9, MYO5A, NCF4, NDUFA5, NDUFS3, NETO2,
NIP7, NNT, NOLC1, NREP, NSF, NTRK2, NUCB2, NVL, ODC1, ORM1, OXCT1, PAICS, PAPSS1, PCK1, PCOLCE2, PCSK6, PCYOX1, PER3, PFN2, PI3, PIGK, PIK3R3, PIP, PLAUR, PLBD1,
PLS1, PMEPA1, POGLUT2, PRAME, PRDX4, PRKAR2B, PRSS21, PSMC3, PSMD10, PSME4, QDPR, REEP5, RIOK3, ROBO1, RPS4Y1, S100A7, SAE1, SCARB1, SCG2, SCP2, SDC2, SDHB, SELENBP1, SERPINA3, SERPINE2,
SFRP1, SLC12A2, SLC16A1, SLC35A3, SLC39A8, SLC6A8, SLCO3A1, SLIT2, SLPI, SOAT1, SPAG1, SPIN1, SPINK5, SRP72, ST14, STC1, STEAP3, SUSD4, SYNM, TFRC, TGFB1, TIGAR, TMED3, TMED9, TMEM45A,
TMEM9B, TNC, TNNC1, TRIM36, TTF2, UCHL3, UGP2, VAMP7, VBP1, VNN1, VSIG4, VTCN1, WDR77, YKT6, ZNF532, ZNF586

Down-regulated or lower (243):
ABAT, ABHD11, ACD, ADAMTS5, ADGRG2, ADIRF, AGR2, AGT, AKAP10, AKR1C3, ALDH1A2, AMOTL2, ANKRA2, APOM, APPBP2, ARHGAP29, ARHGAP5, ARHGEF10, ARMCX1, AURKB, AXIN1, BAG3, BAMBI, BASP1, BAZ2B,
BCL2L1, BCL6, BIRC2, BPHL, BRCA1, BRD3, BTG1, C2CD5, CACNA1A, CALHM2, CCNG2, CD99, CDC20, CDC25B, CDC42EP4, CDK7, CDKN1B, CEBPA, CEBPB, CEP68, CES1, CHIC2, CIAPIN1, CIRBP, CKS2,
CLDN7, COG2, CRK, CSRNP2, CST1, CTSH, CX3CR1, CXCL12, CYBC1, DAAM1, DCN, DDIT3, DIO1, DKK1, DNAJA3, DNAJB1, DNAJB9, DYNLRB1, EAPP, EFNA1, EIF4ENIF1, EPHB4, F3, FAXDC2, FGG,
FKBP11, FOXA1, FOXO1, FOXO3, GAREM1, GAS1, GCH1, GDF15, GEMIN4, GINS1, GJA1, GLDC, GNA11, GOLPH3L, GPX2, GSPT2, GSTZ1, GZMA, HAL, HBP1, HDAC4, HEBP1, HECA, HEPH, HMGB3,
HMOX1, HNMT, HOPX, HSPA1A, IER5, IFI27, IFI6, IGBP1, IMPDH2, IRF2, IRS2, ITGA7, JADE2, JCHAIN, KANK1, KAT6A, KBTBD11, KBTBD2, KCNE4, KDM6A, KEAP1, KLF11, KLHDC2, KLHL24, KLHL9,
KRT19, LIN37, LMO2, LPP, LSM5, LSM8, MAF, MAGEH1, MARCKS, MAST4, MAVS, MBNL2, MED13, MELK, MID1, MID1IP1, MKNK2, MNT, MOAP1, MRPL57, MSH6, MT1M, MTMR11, MYC, MYCL,
MZB1, NEDD9, NFKBIA, NIPSNAP1, NOP53, NPY1R, NRCAM, NUP62, OGG1, OPN3, ORAI3, OXLD1, PAN2, PATZ1, PCP4, PDGFA, PDP1, PELI2, PGLS, PHF20, PIGV, PLAAT3, PLAAT4, PLIN2, PLSCR4,
PLXNC1, POLR1D, PPP1R10, PRDX2, PRUNE2, PSMG2, PTGDS, PURA, PXDC1, R3HDM2, RASGRP1, RASGRP2, RFC4, RGS2, RHOB, RIN2, RMI1, RPL36, RPL36AL, S100A6, SAV1, SCAND1, SCGB2A2, SCNN1A, SELENOP,
SEMA5A, SERPINB9, SETD5, SLC24A3, SLC25A6, SLC27A3, SLC2A10, SLC38A2, SLC6A14, SMAD4, SMC1A, SNRPD2, SPINK1, SRGN, SUV39H1, TBL1XR1, TBP, TBPL1, TCIM, TGIF1, TIMM9, TMEM176B, TNFRSF1A, TP53, TPST2,
TRAPPC3, TRIP6, TSPYL5, TST, TUBB6, UBE3B, UXT, VAMP5, VEZF1, WDR6, WEE1, XBP1, ZBTB7A, ZC3H4, ZKSCAN1, ZNF217, ZNF302, ZNF451

Set: ZG-10
